Gene set: S-14506
Species: Homo sapiens
Database: Enrichr library LINCS L1000 Chem Pert Consensus Sigs
Set type: genes differentially expressed after treatment with a drug or compound
Resource: https://maayanlab.cloud/sigcom-lincs/#/Download

Up-regulated or higher (246):
ABCA2, ACAA2, ACADVL, ACOT9, ACSF2, ACSL1, ADCY1, ADK, AGRN, AKR1B1, ALCAM, AMDHD2, ANXA3, APLP2, APOD, AREG, ARMCX2, ATP6V0D1, ATP6V1D, ATXN1, AZGP1, BANK1, BASP1, BEX1, BHLHE41,
CADPS2, CAMK1, CAMK2N1, CCL13, CCL19, CCL2, CCN2, CCND2, CD1C, CD209, CD40, CDC42EP3, CEBPZ, CELSR2, CENPU, CHMP4A, CHODL, CLGN, COL16A1, COLEC12, CRABP2, CRYBG3, CTSC, CTSK, CTSZ,
CX3CL1, CXCL1, CXCL11, CXCL9, CYFIP2, CYP11B2, CYP1B1, CYP4B1, DACH1, DDX3Y, DEFA4, DPH5, DUSP4, EEF1A2, EFHD2, EGR2, EGR3, EIF4G3, ENC1, ENO2, EPHB4, EVI2A, FAM50A, FBP1, FGF13,
G0S2, GABBR1, GALC, GALNT11, GATA3, GEM, GGA3, GJA1, GOLGA8A, GPD1L, GPR137B, GREB1, GREM1, GRIA2, GSTK1, GSTM3, GSTO1, HAUS4, HBEGF, HCK, HLA-DMB, HMG20B, HMGA1, HNRNPA1, HOMER1,
HSD11B1, HSD17B4, IER3, IGFBP5, IGSF6, IL6, IMPDH2, INHBA, IRS1, IVNS1ABP, KCND3, KLHL2, KRT17, KRT7, KRT81, KYNU, LAMB3, LAMC2, LAMP5, LDLRAP1, LDOC1, LGALS1, LHPP, LIMCH1, LIPG,
LRRN3, LXN, LYST, MAF, MAN1A2, MAP3K5, MAPT, MARCKSL1, MEIS1, MLPH, MMP12, MMP9, MRPS16, MVP, NAGK, NBPF10, NCAM1, NEBL, NEFH, NME4, NPY1R, NT5DC2, NUP85, OLFM4, PALLD,
PARP2, PARP8, PBX1, PCCB, PCGF2, PCK2, PDE2A, PDE4B, PDE8B, PDLIM4, PEG3, PEX11A, PFKFB3, PGAM1, PIEZO1, PIP, PKIA, PLA2G7, PLAT, PLCL1, PLCL2, PLEK, PLP2, PLPP3, PLPPR1,
PLSCR3, PLTP, PPP3CA, PRKCB, QPCT, RAP1GAP, RARRES1, RBL2, RIOX2, RNASE1, RNF144A, RNF167, RNF43, RPS6KA1, S100A6, S100P, SATB2, SCGB1D2, SCGB2A2, SCUBE2, SEC14L2, SERPINB6, SERPINE2, SFRP1, SGPL1,
SH3BGRL, SLC24A3, SMARCD3, SOX9, SPHK1, SQOR, SRC, SRGN, SRPX, SSX2IP, STUB1, SVIL, TBC1D9, TBX3, TCAF1, TCIRG1, TCN1, TFF1, TFF3, THYN1, TIAM1, TIMM9, TNC, TNFAIP8, TNFRSF10B,
TP63, TPBG, TRIB2, TRIM2, TRPS1, TSEN2, TST, UCP2, UFSP2, VDR, VSTM4, WDR7, WSB1, XPC, ZBED2, ZBTB38, ZC2HC1A, ZCCHC24, ZNF318, ZNF32, ZSWIM8

Down-regulated or lower (247):
ABCC1, ABCC4, ABHD3, ACSL3, ACTB, ADA2, ADGRG2, ADM, AEBP1, AGT, AK1, AKR1B10, ALDH1A1, AQP1, AQP3, ASCL1, BAG3, BCAT1, BEX3, BTBD3, C1S, CADM1, CALCA, CAPNS1, CASP7,
CASP8, CD164, CD59, CD69, CD99, CEBPD, CEMIP, CGA, CHI3L2, CHORDC1, CHRNA9, CITED2, CLEC2B, CLINT1, CLIP3, COL1A2, COL3A1, COL6A1, COL6A2, COX6A1, COX6B1, CP, CPT1A, CRCT1, CSRP2,
CTDSP2, CTNND1, CTSE, CUX1, CX3CR1, CXCL5, CYB561, CYCS, CYP3A5, DAPK1, DHCR24, DHCR7, DHFR, DKK1, DNAJA3, DNTT, DPP4, DSTN, EIF3K, EIF5, EIF5A, ERAP1, EZR, F2RL1, FABP5,
FABP7, FBXO11, FCN3, FGFR1, FGFR3, FOLR1, GALNT2, GAS2, GATC, GIMAP6, GLDC, GLRX5, GLS, GLTP, GMPR, GNAQ, GNPTAB, GOLPH3, GPATCH8, GPRC5B, GRAMD4, GYPC, HACD1, HAL, HMGCS1,
HMGN3, HOXB7, HPGD, HSD17B11, HSPA1A, HSPA8, HSPB8, ID1, IFITM1, IFITM2, IFITM3, IMPA2, ISG15, ITM2B, JAM3, JUP, KCNS3, KCTD9, KLK10, KLK12, KLK13, KPNB1, KRAS, LAMC1, LAPTM4B,
LCK, LIMS1, LPAR6, LPL, LRRC15, LYPD1, MAGT1, MAOB, MAP3K7CL, MED13L, MEF2A, MRPS30, MTCL1, MUC4, MYO5C, NCOA2, NGRN, NID1, NMU, NNMT, NPIPB3, NPR3, NR2F6, NUP160, OLR1,
OSBPL9, P2RX4, PAPOLA, PCMTD2, PCSK6, PGC, PGGHG, PHACTR2, PI3, PIGG, PKP2, PLAC8, PLEKHA5, PLS3, PMM2, POLR2I, POSTN, PPL, PPM1B, PPP1R15A, PPP2CB, PPP2R5E, PPP4R1, PRUNE2, PSMD8,
PTBP3, PTP4A3, PTTG1IP, PXDN, RAB8A, RB1, RBM3, RCAN2, RCBTB2, RETREG1, RIOK3, RNASET2, RNF11, S100A10, S100A7, SAMD9, SCAF11, SCGB1A1, SCGN, SCNN1A, SERPINB1, SERPING1, SET, SFTPB, SH3TC1,
SLC26A2, SLC27A3, SLC35D1, SLC38A2, SLC38A4, SLPI, SMC5, SMPDL3A, SNRPF, SOD2, SORL1, SPIN1, SPINK1, SPINK5, SPRR1A, SPRR1B, SPRR2B, SPRR3, SST, STK38L, STK39, TBCB, TBCC, TFF2, TFPI,
THBS2, TM9SF3, TMED7, TMOD3, TMPO, TNFSF4, TOX, TRAM1, TSPAN8, TTK, TTR, TUBB2A, TUBB4B, UBB, UGT2A3, USP7, YBX3, YES1, ZFAND5, ZNF264, ZNF468, ZNF91
